# MFSD11

Organism: Homo sapiens
Source: CM4AI KOLF21J CRISPRi Gene Perturbation Atlas, Harmonizome

Up-regulated genes (268):
NPIPA8, ADGRG3, UBE4A, GABRG1, SYNE1, SAP25, SLC37A2, SIRT1, RGS10, TMEM52B, GTSF1, DLEC1, UAP1L1, LGALS9, ASB11, ELOA, ACTA2, SHE, AKR7A2, ID1, CER1, RIPOR2, TTLL6, TNFRSF10C, CCDC121,
KLHDC8A, ENPP3, CCDC198, WFDC8, AKR1D1, ADPRS, TAPBPL, HMGB4, BTK, LY6H, AKR1C3, CYP11A1, SPDYE6, ZNF835, CARD8, LOC114841035, F2, HTR1B, APOL3, SCN3B, SIAH3, HMGCS2, AHNAK2, ATG16L2, GPD1,
CHRND, GIP, CIMIP5, MZT2B, SLC22A16, BFSP2, GET4, BRINP3, BAAT, FSHR, SOCS6, MRLN, TMPRSS11E, TBX3, COL17A1, MIOX, STARD6, AUNIP, PLA2G4E, ZPBP, XKRX, PLB1, AOC1, CIAO1, C2CD4D,
TF, WNT2B, OR5P3, SUSD2, AIFM3, ERN2, TMCO1, ACTG2, B3GALT2, SMPDL3B, ZDHHC20, MYO18B, MYO3B, PLEK2, ANO10, NYX, CLIC2, CCK, ZNF404, PRSS22, IDI2, EDA, SIM1, SNX31, KCNG2,
IPCEF1, MOG, TARM1, CBFA2T3, SPRR2D, LRRC38, TTLL2, PLCH2, SCIMP, CADM1, IFITM10, TMEM45B, HSPB8, RHEB, HPR, GRM6, MOGAT1, RAG2, SRP68, GCSAM, OR14A16, LVRN, H4C13, PKD2L1, SLC46A1,
KIAA1755, MICALL2, WNK4, P2RY14, NBPF15, EFCAB3, TAS2R1, CIST1, PCDHGA7, CERS2, EXOC6B, CRYBA4, KCNE1, OR2AG1, GAGE10, ZNF644, SFXN3, CCNP, PSAP, PCDHA4, TM4SF1, ABHD6, FOXN4, GFI1, OR2L2,
MED26, CEACAM1, OXT, PKD1L1, CYP3A43, SLC5A2, OR52H1, PLA2G10, H2AC12, CFAP54, PAX4, MATCAP2, GRXCR1, FAM153A, AMFR, VMAC, MVD, SKOR2, CLCF1, GADD45A, LMNTD2, ITGAM, KISS1, SIRPB2, DNAAF3,
PGR, JAG2, CASQ1, C1orf141, ALX4, SLC22A24, KIF4B, CD96, LEPR, FAM181B, SLC22A13, AMPD1, RBM20, TBC1D10B, ABCC2, ANKRD53, GUCY1A1, ERAP2, RBP4, TIGD2, CD177, GNMT, OR56A3, PIP4P2, OR1A1,
SCIN, FADS6, CNTFR, STX4, FNDC5, CASC3, PFN1, SYT15B, PTH2, SLC6A2, CD48, DPEP1, TCL1A, WFDC13, ATG16L1, ENTHD1, EVI2A, ADCY7, BMP8B, TLE6, RHBG, MYL3, MGP, GPR173, DNAH2,
PRDM1, TAC1, TEX48, MAFB, SERPINA10, LOC122526780, HSF4, OR8H1, EGFL6, ARG1, F7, STPG4, EPOP, HPGD, DOCK8, SPAG6, PLGLB1, ALDH1A1, ZNF541, PPP1R36, PCDHB6, S1PR1, CYP2C19, PIGF, CSRP3,
MAN2B1, USH1G, ART1, TPRX1, GDF10, TRIM77, CD19, STAB1, MORN5, VN1R1, CPLX4, BTNL2, SPAG8, RSPH6A, PLA2G2C, MEIS1, NTSR1, RAB17
